# Soluble Proteins In The Brains Of Q175 Mice PMID31138642

Organism: Mus musculus
Source: Enrichr library HDSigDB Mouse 2021
Set type: gene signatures collected for Huntington's disease research
Resource: https://www.hdinhd.org/

Genes (44):
- Ranbp6 (RAN binding protein 6)
- Antkmt (adenine nucleotide translocase lysine methyltransferase)
- Dgat1 (diacylglycerol O-acyltransferase 1)
- Prkab2 (protein kinase, AMP-activated, beta 2 non-catalytic subunit)
- Lzts1 (leucine zipper, putative tumor suppressor 1)
- Tnc (tenascin C)
- Angel2 (angel homolog 2)
- Larp6 (La ribonucleoprotein 6, translational regulator)
- Arid1b (AT-rich interaction domain 1B)
- Wwp1 (WW domain containing E3 ubiquitin protein ligase 1)
- Rasa3 (RAS p21 protein activator 3)
- Thumpd3 (THUMP domain containing 3)
- Coprs (coordinator of PRMT5, differentiation stimulator)
- Cog4 (component of oligomeric golgi complex 4)
- Rusf1 (RUS family member 1)
- Mycbp (MYC binding protein)
- Gpr162 (G protein-coupled receptor 162)
- Gcc2 (GRIP and coiled-coil domain containing 2)
- Armcx3 (armadillo repeat containing, X-linked 3)
- P4ha1 (procollagen-proline, 2-oxoglutarate 4-dioxygenase (proline 4-hydroxylase), alpha 1 polypeptide)
- Itga2 (integrin alpha 2)
- Trappc1 (trafficking protein particle complex 1)
- Mb21d2 (Mab-21 domain containing 2)
- Tbc1d13 (TBC1 domain family, member 13)
- Pag1 (phosphoprotein associated with glycosphingolipid microdomains 1)
- Unc13c (unc-13 homolog C)
- Ptprg (protein tyrosine phosphatase receptor type G)
- Usp39 (ubiquitin specific peptidase 39)
- Tmub1 (transmembrane and ubiquitin-like domain containing 1)
- Chmp1b (charged multivesicular body protein 1B)
- Nfib (nuclear factor I/B)
- Triobp (TRIO and F-actin binding protein)
- Cptp (ceramide-1-phosphate transfer protein)
- Cr1l (complement C3b/C4b receptor 1 like)
- Vps37a (vacuolar protein sorting 37A)
- Dock9 (dedicator of cytokinesis 9)
- Golga4 (golgin A4)
- Abcb10 (ATP-binding cassette, sub-family B member 10)
- Adprm (ADP-ribose/CDP-alcohol diphosphatase, manganese dependent)
- Lactb2 (lactamase, beta 2)
- Spta1 (spectrin alpha, erythrocytic 1)
- Tbc1d7 (TBC1 domain family, member 7)
- Slitrk4 (SLIT and NTRK-like family, member 4)
- Cert1 (ceramide transporter 1)

Study: PMID:31138642
